Set: BRD-K87268607
Species: Homo sapiens
Database: Harmonizome dataset LINCS L1000 CMAP Chemical Perturbation Consensus Signatures
Set type: small molecule perturbation
Association: gene-small molecule associations by differential expression of gene following small molecule perturbation
Measurement: gene expression by L1000 assay

Increased expression (244):
RPL30, NBR2, GPX7, PKD1L1-AS1, LIMK2, NSG1, LSAMP, HADHA, USP9Y, OR51E2, RLN1, LYRM9, DECR1, UTY, LSM6, NDUFC1, HOXC4, RBMX2, SKIC8, APOBEC3F, PTGS2, PPIC, TRMT9B, TTTY15, MSMB,
HOXC6, PKLR, MFSD11, ADGRG2, IFT52, ZNF629, PTPRU, IL16, CHRNA2, PLSCR1, MSC, UNC13A, H2AC25, MYO16, CBY1, HOXC5, S1PR4, BPHL, ASIC2, PIGZ, CYFIP2, STON1, RWDD2B, ZBTB44, PLCH2,
DPT, SLC6A11, PLPPR4, KDM5D, ADRA2C, RAB8B, EIF1AY, MAP9, PRKCB, HAPLN2, AKAP7, CR1, OSGEP, MORN1, OSBPL9, MYCBP, TRMO, ZNF701, BBS4, RPS29, TMEM131L, DDX3Y, RBPJL, MIR124-1HG, RPS3,
MFAP4, MAD2L1BP, MMP19, CBFA2T3, PPID, CEACAM3, STRADA, B4GAT1, MAPK9, CCR6, RNF13, NAAA, RPS13, MRPS7, TCAP, GRAP2, CHRNA3, PDE9A, MT1M, ARHGDIG, ST20, ADAMTSL4, EBLN2, EBAG9, MYL3,
PHKG2, TFDP2, TSPAN31, NTAQ1, PARD6A, PPP1R16B, UTP11, FAABTP, NPY5R, LDAH, RPS14, ZNF467, COA1, ACAT2, XPA, ZC2HC1A, BOLA1, TNFSF8, SH3GL3, PSPN, RCN2, RPL9, TLX2, GTF3C3, ODAD2,
LDB3, NUDT11, GUCY1A1, MUC2, PLA2G2D, STK17B, FRG1, DNAH17, TRIT1, REC8, CRYGD, IL10RB, COL4A4, MUC16, TMEM212, LRRC40, FBXW4P1, CASP4, CFAP69, ZFHX2, LSP1, NCAPD3, SEM1, TJP3, LY6E,
NUDT6, MYRF, ARL6IP5, NDUFV2, RPS27, HTR3A, NUP107, NLGN4Y, HSPB7, P2RX1, PRSS22, RBX1, INSL4, ATP6V0B, COLEC12, CYP2F1, ANAPC10, DAPP1, MRPL52, SNCG, SPINT1, ABHD18, NPY1R, MYL5, CCDC69,
KLHL28, RPL10A, GEMIN2, LGI2, ABHD11, MEOX1, STAMBP, DGCR6L, EXOSC9, HOXD11, HTR2B, BLCAP, GSTA4, EFNB3, RAE1, GAS1, COQ3, SLC35H1, EFHC1, MTCH2, IL4R, NUDT2, FBLN2, ABI3BP, POMT2,
DSPP, FRK, ARL3, RFX3, CIDEC, ZNF350, DIP2A, NFYC, STIMATE, TSNAX, THOC1, CPA2, PCSK5, HUS1, PDCD1, RLN2, CETN2, GVINP1, ONECUT1, POLR3C, DDX43, NUP93, HPF1, BTG3, AKIRIN1,
AK5, TARS2, APH1B, RFPL2, POP4, TMEM143, RIMS3, ZNF430, CDH22, SMARCD2, TAOK1, UBE2V1, PDYN, BCAS1, CLN8, CFH, PECR, GEMIN7, FGF13

Decreased expression (184):
MSN, ARHGEF12, SOX9, COL4A1, SPRED2, RRN3, OLFML2A, ITGB1, GSPT1, ABCC8, ZEB1, RAB1B, ZNF302, PTPRK, EIF4H, HTRA1, SLC16A2, TAT, PARP8, PAPOLA, DDAH1, MARCKS, DDX3X, SNRNP200, SIRT7,
FCHSD2, VIM, APC, ZBED4, CYP3A4, SPTLC2, HDGF, HNRNPA2B1, RANBP2, ZRSR2, HLA-DQA1, RELA, PDS5A, RTN4, PPFIBP2, ANKLE2, NONO, ARF1, PITX2, MAPKAPK2, GRIA2, NAV2, FAM13A, PPM1F, CAPG,
STC2, HMGA2, ABLIM3, FOXN1, DAP, IL13RA1, TPP1, WIZ, WDR82, ZFAND5, DUSP6, GALNT7, MED17, DESI1, CEBPB, GNG12, GAS6, SOWAHC, PLS3, AXIN1, LOXL2, KPNA4, LONP1, EIF4G2, SOCS6,
CYP3A43, CER1, WDR45B, IL17RB, TNFAIP1, SLC39A14, SUN1, SLC16A6, CCDC93, IPO13, RNF10, SDCBP, PTPN11, PLEK2, RAI14, SNHG3, ERCC6L, MYBL1, NOC2L, CSF2, ZNF395, PIEZO1, MBTPS1, ARIH2, GOLGA5,
LRRC31, RABEP1, ZNF263, PTBP1, SP140L, TRIB3, ATF6, TRIP11, SRGN, TRMT1, PPFIA1, XBP1, ESM1, BPGM, NCKAP1, SEPTIN10, CIAO3, ARSJ, DENND2B, UTP18, TELO2, CDKL5, TEX15, WDFY3, BCLAF1,
EEF2, PCSK7, FUBP3, POGK, EEA1, RAB17, TADA3, GGA2, SH2B3, CDH13, ACTR3, DDX18, GOSR2, RAB7A, ENG, CBFB, RNPS1, RPL23AP7, RNH1, PER3, CROCCP3, CDCP1, CDC27, HNRNPH1, DMWD,
HADHB, TAPBP, IQGAP1, CYB5R2, RFTN1, RNF128, ZBTB40, IFITM3, VAC14, RAP2C, SPP2, KAT2B, TRIM3, SLC7A5, STXBP1, DUSP4, BCAR3, MARCHF6, BUB3, ETNK2, KRT38, IMMT, APBA3, CERT1, CD74,
HGS, F12, CAMSAP1, SART1, ANO1, KCTD3, UBA5, UBQLN2, SLTM
